# Capmatinib_NCI-H2347

Organism: Homo sapiens
Source: Harmonizome dataset Tahoe Therapeutics Tahoe 100M Perturbation Atlas
Set type: drug perturbation
Association: gene-drug perturbation associations by differential expression of gene following drug perturbation
Measurement: gene expression by RNA-seq

Capmatinib perturbation in NCI-H2347 cell line (Tahoe Therapeutics)

Increased expression (100):
PABPC1, NDRG1, HSP90AA1, FHIT, LYN, TUFT1, CTNNB1, ARRDC3, RPS12, RNF213, ZSWIM6, ABTB2, HIVEP2, PCBP2, STAT3, YWHAG, EXT1, RYBP, EEF2, GLS2, PRRC2C, NFKBIA, ELF3, HSPA8, MX1,
SEPTIN11, RACK1, RAD51B, RPL9, RPS17, STEAP4, EIF2AK2, GPHN, FHIP1A, CCNL1, PCM1, SMYD3, KIAA1217, RPS2, ARHGAP26, RPS3, FTH1, XPO1, GALNT2, EEF1A1, PLOD2, IFI16, SEPTIN9, RPL5, LGR4,
ANKRD17, PELI1, PGBD5, RPL37A, NACA, SAMD12, PALLD, DNAJC5, ZMIZ2, SMCHD1, NCOA7, ARIH1, MSN, HNRNPA1, BIRC3, ZBTB10, CPEB2, ATP2A2, OAS3, DNAJC3, CCSER1, NOS1AP, HSPD1, PRKDC, INTS6,
DDX60L, NAP1L1, HUWE1, STT3B, BAZ1A, NR1D2, TAF1D, MIDEAS, SOD2, SGMS2, IFI44L, BRD2, OCLN, EFNA1, NPTN, IFIH1, FUS, WWC1, TAF15, MKI67, NR3C1, HERC5, IFIT1, GPBP1, LGMN

Decreased expression (100):
ITGA2 HSPA5 LMO7 ASPH ACTG1 LAMB3 TMSB10 MBOAT2 LIMCH1 NPEPPS PTMA TOP1 TMSB4X LAMC2 PGK1 ERO1A ITCH YWHAZ TM4SF1 GRB10 CD2AP FN1 POTEF HSP90B1 CCND1
UBC GAPDH S100A6 IGFBP3 ANXA2 FAM3C SH3KBP1 STRN3 DCBLD2 SMURF2 BZW1 ARHGAP29 FTL RAD21 SACK1A TPM4 MARCHF6 EFNA5 TMEM263 ERBIN MYO6 SEMA3A SMURF1 KDM3A CDCP1
RALGPS2 EPCAM BASP1 S100A10 SAMD4A CTNNA1 ZFAND3 PJA2 TSC22D2 CNOT2 LPP CRABP2 F3 CSTB SLMAP LMAN1 TRIO ADAM9 UBA6 PTPN12 GPRC5A ELL2 RASAL2 PLAU JMJD1C
IQGAP1 DSG2 KDM5B ARF1 FNDC3B ARID4B AP3B1 LOC112694756 KCNQ5 SOX4 ANTXR2 CALM2 TPT1 KRT7 MXD1 FAM107B GNAS OSBPL3 RBPJ RAB1A MAML2 ERRFI1 HMGB2 GFPT1 HDLBP
